# CPC012 HT29 6H-BRD-K86472598-10.0

Organism: Homo sapiens
Source: Enrichr library LINCS L1000 Chem Pert
Set type: genes differentially expressed after treatment with a drug or compound
Resource: https://clue.io/

Up-regulated or higher (78):
- AASS (aminoadipate-semialdehyde synthase)
- ADH5 (alcohol dehydrogenase 5 (class III), chi polypeptide)
- AGO2 (argonaute RISC catalytic component 2)
- AKAP8L (A-kinase anchoring protein 8 like)
- ALDOB (aldolase, fructose-bisphosphate B)
- ANXA2P1 (annexin A2 pseudogene 1)
- ANXA2P2 (annexin A2 pseudogene 2)
- AP2S1 (adaptor related protein complex 2 subunit sigma 1)
- APOE (apolipoprotein E)
- ARHGEF3 (Rho guanine nucleotide exchange factor 3)
- ASRGL1 (asparaginase and isoaspartyl peptidase 1)
- BAP1 (BRCA1 associated deubiquitinase 1)
- BBS4 (Bardet-Biedl syndrome 4)
- BBX (BBX high mobility group box domain containing)
- BCAN (brevican)
- BNC2 (basonuclin zinc finger protein 2)
- BRD3OS (BRD3 opposite strand)
- BSPRY (B-box and SPRY domain containing)
- BTN2A2 (butyrophilin subfamily 2 member A2)
- C11orf71 (chromosome 11 open reading frame 71)
- C5 (complement C5)
- CCDC144A (coiled-coil domain containing 144A)
- CCDC59 (coiled-coil domain containing 59)
- CDC40 (cell division cycle 40)
- CDC45 (cell division cycle 45)
- CDH3 (cadherin 3)
- CDHR1 (cadherin related family member 1)
- CENPC (centromere protein C)
- CFH (complement factor H)
- CNMD (chondromodulin)
- COLGALT2 (collagen beta(1-O)galactosyltransferase 2)
- CYP2R1 (cytochrome P450 family 2 subfamily R member 1)
- DDX18 (DEAD-box helicase 18)
- DICER1 (dicer 1, ribonuclease III)
- EML3 (EMAP like 3)
- ESR1 (estrogen receptor 1)
- FN1 (fibronectin 1)
- FNBP1 (formin binding protein 1)
- FOXC2 (forkhead box C2)
- GPC1 (glypican 1)
- GPR22 (G protein-coupled receptor 22)
- GYG2 (glycogenin 2)
- HADHA (hydroxyacyl-CoA dehydrogenase trifunctional multienzyme complex subunit alpha)
- HEBP1 (heme binding protein 1)
- HFE (homeostatic iron regulator)
- HLF (HLF transcription factor, PAR bZIP family member)
- HLTF (helicase like transcription factor)
- HNF4G (hepatocyte nuclear factor 4 gamma)
- HOMER2 (homer scaffold protein 2)
- HSP90B1 (heat shock protein 90 beta family member 1)
- HSPH1 (heat shock protein family H (Hsp110) member 1)
- IGHM (immunoglobulin heavy constant mu)
- ITGB3BP (integrin subunit beta 3 binding protein)
- LYRM1 (LYR motif containing 1)
- MELK (maternal embryonic leucine zipper kinase)
- MNAT1 (MNAT1 component of CDK activating kinase)
- NCAPD2 (non-SMC condensin I complex subunit D2)
- NPBWR2 (neuropeptides B and W receptor 2)
- NREP (neuronal regeneration related protein)
- ODR4 (odr-4 GPCR localization factor homolog)
- OR10H2 (olfactory receptor family 10 subfamily H member 2)
- P4HA2 (prolyl 4-hydroxylase subunit alpha 2)
- PHGDH (phosphoglycerate dehydrogenase)
- PMM2 (phosphomannomutase 2)
- PRCP (prolylcarboxypeptidase)
- PRDM16 (PR/SET domain 16)
- PSTPIP2 (proline-serine-threonine phosphatase interacting protein 2)
- PTK2B (protein tyrosine kinase 2 beta)
- RARB (retinoic acid receptor beta)
- REEP5 (receptor accessory protein 5)
- SH3BP5 (SH3 domain binding protein 5)
- SMC1A (structural maintenance of chromosomes 1A)
- SYNGR3 (synaptogyrin 3)
- TCP11L1 (t-complex 11 like 1)
- UBE2C (ubiquitin conjugating enzyme E2 C)
- VWA7 (von Willebrand factor A domain containing 7)
- ZNF10 (zinc finger protein 10)
- ZNF586 (zinc finger protein 586)

Down-regulated or lower (39):
ACOT7, ACTR5, ADAMTS7, ADK, AFM, AKR1C1, AKT3, AMPD3, ANAPC5, ARID3B, ASMT, ATP2B1, B4GALT1, BBS7, BEX4, CALM1, CCDC40, CEP57, CHRNG, CRYZ, CTTN, DAXX, EPB41L1, EYA2, GABRA4,
GFPT1, JMJD6, LDHC, LPGAT1, MAPKAPK2, NOS3, PLCB3, PPP2R5D, PSMD10, PUM2, RTL8C, STEAP1B, TDRD3, ZNF862
